Set: 4-Methylpyrazole-155 mg/kg in Saline-Rat-Liver-1d
Species: Rattus norvegicus
Database: Enrichr library DrugMatrix
Set type: genes differentially expressed in rat or human cells and tissues after a compound
Resource: https://ntp.niehs.nih.gov/drugmatrix/

Up-regulated or higher (341):
Abat, Abcb6, Abhd2, Acadl, Acads, Acp2, Acss2, Acy1, Adora3, Adsl, Agt, Ahcy, Aif1, Akr7a3, Alkbh3, Anapc11, Apcs, Apoa1, Apoa2, Apoa5, Arl6ip5, Arpin, As3mt, Asgr1, Atp13a1,
Atp1b1, Atp5f1a, Atp5f1c, Atp5f1d, Atp5mc1, Atp5mf, Atp6v0b, Babam2, Bnip3l, Bola1, C1qa, C2, C5h1orf210, C5h1orf50, Cavin3, Cbs, Ccl6, Cd74, Cdc50a, Cdip1, CES5, Cfap20, Chchd3, Churc1, Cisd3,
Clk4, Clta, Col18a1, Comtd1, Cope, Cops2, Cops4, Cops6, Cops9, Coq3, Cox14, Cox19, Cox7b, Cpn1, Ctsf, Ctsh, Ctsl, Cyp1a2, Cyp2c6, Cyp4f6, Cyp7a1, Dctpp1, Dcxr, Decr1, Depp1,
Dhrs11, Diaph1, Dnajb9, Dnajc15, Dnlz, Dnpep, Dph3, Dus1l, Dusp11, Dync1li2, Dyrk2, Echdc2, Eef1b2, Eef2, Eif3h, Eif5, Emc10, Erlin1, Etfb, Exosc4, Exosc5, F10, Fabp1, Fads2, Fahd2a,
Fam162a, Fbxw5, Fcgrt, Fcna, Fetub, Fibp, Flna, Ftcd, Fuca1, Gadd45gip1, Gchfr, Glod5, Glrx3, Glul, Glyatl2, Gmfg, Gnmt, Grhpr, Grpel1, Gsta2, Gsta3, Gstp1, Haao, Hccs, Hexa,
Hsd17b10, HSD3B, Hspa8, Idi1, Immt, Inmt, Ip6k1, Irak1, Isca1, Isca2, Itih4, Itpa, Khk, Klf9, Kptn, Lamp1, Laptm4b, Ldhal1, Lipc, Lman1, Lsm5, Ltap1, Macrod1, Man2c1, Map2k5,
Masp2, Mbl1, Mecr, Memo1, Mgmt, Mif, Mmp14, Mpnd, Mpp1, Mpst, Mrpl14, Mrpl16, Mrpl28, Mrpl30, Mrpl32, Mrpl41, Mrpl45, Mrpl9, Mrps11, Mrps23, Mrps33, Mrps35, Mrps7, Msrb1, Mtdh,
Mterf4, Mvd, Mvk, Mxd4, Naxd, Naxe, Ndufa3, Ndufa5, Ndufb10, Ndufb7, Ndufb8, Ndufs6, Ndufs7, Ndufv2, Nedd8, Nfib, Nlgn2, Nme2, Nomo1, Npc2, Nr1h3, Ntmt1, Nubp1, Oas1k, Osgin1,
Pacc1, Park7, Paxx, Pdcd2, Pdcd6ip, Pemt, Pet100, Pfdn1, Pfdn5, Pgcka1, Pgp, Pitpnb, Plbd2, Plekhf1, Plpp3, Pmpca, Pmvk, Pc, Pop5, Popdc2, Ppcs, Ppdpf, Ppp1ca, Prelid1, Prodh2,
Psenen, Psma4, Psma6, Psmb10, Psmb3, Psmb4, Psmb7, Psmc2, Psmc4, Psmd4, Psme4, Pts, Pxmp2, Rab17, Rab5if, Ran, Rbbp7, Rbis, Rbks, Rbm8a, Rbp1, Rfc1, RGD1561181, RGD1563521, RGD1564906,
RGD1565157, Rnaset2, Rpl12, Rpl23, Rpl29, Rpl32, Rpl35a, Rpl39, Rpl6, Rps10, Rps11, Rps15, Rps17, Rps19, Rps20, Rps3a, Rps5, Rps6, Rps7-ps20, Rps8, Rpsa, Rtcb, S100a16, Samm50, Sar1b,
Sdc2, Sdf4, Selenoh, Selenow, Serpina10, Serpina3c, Sertad1, Slc22a18, Slc22a7, Snrnp27, Son, Spp2, Ssx2ip, St3gal6, Stard10, Stmn1, Stn1, Stx5, Sult1a1, Sult2a1, Tacr1, Tagln2, Tarbp2, Tbca, Tcp1,
Tgoln2, Thap3, Timm10, Timm10b, Timm13, Timm8a1, Tmem14c, Tmem150a, Tmem205, Tmem208, Tmem223, Tmem256, Tmem97, Tob2, Tpd52l2, Trak1, Trappc5, Trappc6a, Tsku, Tspan31, Tst, Ttc1, Tubb4b, Txn1, Txndc15,
Ube2l6, Ubl3, Ubxn6, Upb1, Uqcc2, Uqcrh, Urod, Usp3, Uxt, Washc3, Wbp1l, Wfdc2, Yars1, Yipf1, Zdhhc16, Zfand6

Down-regulated or lower (259):
Abcb11, Abcc6, Abhd14b, Acaa1b, Acaa2, Acadm, Acly, Acox1, Acox2, Acsl1, Acsl4, Adh1c, Adss2, Adtrp, Ak3, Akr1c14, Akr1d1, Alb, Aldh3a2, Aldh6a1, Amacr, Ang, Aox1, Apoc1, Aqp5,
Arf4, Tat, Atp5mc2, Atp5mc3, Atp5pb, Avpr1a, Azgp1, Baat, Bet1, Bkgd, Bri3, Bsg, Bzw1, C17h6orf62-ps1, C1qbp, C3, C4bpa, C4bpb, Ca3, Canx, Ccdc47, Cd302, Cdh1, Cdo1, Cept1,
Ces1c, Cfi, Cisd1, Clp1, Clpx, Cmpk1, Coa5, Comt, Copa, Copb2, Cp, Cpb2, Cpq, Crot, Cth, Ctsc, Cyb5a, Cycs, Cyp2a2, Cyp2c11, Cyp2c22, Cyp2e1, Cyp3a18, Cyp51, Dgat2,
Dhtkd1, Dio1, Dmgdh, Uox, Dpyd, Dpys, Dstn, Ece1, Echs1, Eci3, Emc6, Esd, Ethe1, Fabp7, Fads1, Fah, Fasn, Fbp1, Fgb, Fh, Fmo1, Fmo5, Fst, Fth1, G0s2,
G6pc1, Gamt, Gc, Gclc, Gdi2, Gjb1, Gk, Gldc, Gls2, Gnb1, Gstm1, Hacl1, Hadhb, Hal, Hao2, Herpud1, Hibadh, Hmga2, Hmgcs1, Hnrnpk, Hpn, Hprt1, Hrg, Hsbp1, Hsd17b6,
Hspa5, Hspe1, Ibsp, Igfbp3, Ilk, Inhbe, Insig2, Ipo7, Itih3, Kat2b, Kdelr2, Pnp, Klkb1, Kynu, Lamp2, Lamtor1, Lcat, Ldha, LOC685548, Lrp1, Lsr, Lyve1, Mal2, Manf, Maob,
Marchf6, Marveld1, Mat1a, Mcee, Mgst1, Mpc1, Mrfap1, Mrps5, Msmo1, Mtch2, Myh9, Nedd4, Nipsnap1, Nit2, Nme1, Nnt, Npm1, Nrep, Nsdhl, Orm1, Otc, P4hb, Pabir1, Pah, Pcbp1,
Pck1, Pdia3, Pdia4, Perp, Pgam1, Pgrmc1, Phb2, Pigr, Pklr, Plg, Pnrc1, Pon1, Ppa1, Ppif, Ppp1r3c, Ppp2r1b, Prdx1, Prkd3, Prph, Psma1, Psmg1, Pttg1ip, Pyroxd2, Rarres2, Retsat,
RGD1565889, Rheb, Rida, Rmnd5a, Rnasek, Rraga, RT1-Da, Sc5d, Scp2, Sdcbp, Sec11a, Sec22b, Selenop, Serp1, Serpina3m, Serpina3n, Serpind1, Serping1, Sert1, Shmt2, Sigmar1, Slc10a1, Slc16a1, Slc19a2, Slc25a3,
Slc27a2, Slc2a2, Slc37a4, Slc38a3, Slco1a1, Smad5, Smim14, Smpd1, Snx3, Sod2, Sparc, Spcs3, Sptbn1, Srd5a1, Srsf5, Stac3, SULT1C1, Sult1e1, Swi5, Sypl1, Tfrc, Tm4sf4, Tmbim6, Tmed2, Tmed7,
Tmed9, Tpt1, Tram1, Tsc22d1, Txnip, Ugt2b15, Uso1, Vtn, Zfp36l1
